# STK39

Organism: Homo sapiens
Source: Harmonizome dataset LINCS L1000 CMAP CRISPR Knockout Consensus Signatures
Set type: gene perturbation
Association: gene-gene associations by differential expression of gene A following perturbation of gene B
Measurement: gene expression by L1000 assay

serine threonine kinase 39. This gene encodes a serine/threonine kinase that is thought to function in the cellular stress response pathway. The kinase is activated in response to hypotonic stress, leading to phosphorylation of several cation-chloride-coupled cotransporters. The catalytically active kinase specifically activates the p38 MAP kinase pathway, and its interaction with p38 decreases upon cellular stress, suggesting that this kinase may serve as an intermediate in the response to cellular stress. [provided by RefSeq, Jul 2008] (NCBI Entrez Gene Database, 27347)

Increased expression (248):
OLFM4, SLC6A8, TXNDC9, ALOX5, LSM5, TPSAB1, LYZ, CD320, PRDX2, NMU, S100A8, CSF2RB, TGFBI, LGALS13, CPA3, AMIGO2, NUSAP1, JCHAIN, MYBL1, ZBTB18, VTCN1, ARNT2, TCN1, IL7R, XK,
TNFAIP8, CHI3L1, MMP7, CCR2, AZGP1, ADIRF, SEMA3C, YTHDF1, CRISP3, KLRB1, DEFA4, HCRT, CPB1, G0S2, FCER1A, NETO2, DCXR, MARCKSL1, CLC, PLN, CDC42EP3, S100A12, TRIB2, MDFIC, TSPAN13,
NIBAN1, SERPINE2, TFR2, DCK, CEP15, FKBP4, COXFA4, CEACAM8, ALB, ALCAM, TMEM158, GCA, GYG1, ITGAE, GMPR, OIP5, CENPU, ALDH2, PDGFC, CADPS2, CD48, LTF, TMEM45A, SLC25A15, RAD51AP1,
RASGRP1, MS4A3, CCNE2, NNMT, TOB1, FCGR2B, GREM1, CAMP, CFB, AKR1C3, MOK, MICU2, IFRD2, VBP1, GTF3A, SLC2A4RG, CLEC4A, CD38, SFRP4, CST7, MINPP1, MANSC1, CYBB, FBLN1, NPM3,
UAP1, GUSB, KAT2B, MET, FIS1, ZHX2, XIC, CXCL9, DNAJA3, ID1, TAGLN, ADIPOQ, PRG2, CXCL14, IL18RAP, NACC2, PLBD1, SLC3A1, FZD6, COQ2, NPTX2, NSL1, ESYT1, SLC25A13, MNDA,
ZNF395, MARCHF8, RFC5, RNF43, CYP4B1, MAD2L1, ELOVL5, CMPK1, CKAP2, ALG6, HLA-DPA1, AFG2B, SUPV3L1, TMEM106C, CYFIP2, ANXA3, ABHD10, CASP10, IDO1, FOXM1, CYP1B1, PPP1R1A, CSGALNACT1, STEAP3, GTPBP8,
PSRC1, ZFP36L1, EOLA2, EMP3, PLA2G4A, SLC37A4, SLCO4A1, FGFR2, GZMB, USP21, LTB, TBC1D9, GBE1, RPA3, CDC7, F5, TMEM131, TNFRSF25, ACSM3, VCAM1, NIPSNAP2, FCN1, BANK1, RPL10, APMAP,
HLA-DOB, POMZP3, CSF3R, DXO, HBD, PPP3CB, ERAP1, RERE, MYB, SSX2IP, CXCL11, NFE2, WFDC2, ST6GAL1, TMEM14B, PMEPA1, FECH, PLA2G12A, MGAM, FLOT2, GZMK, RETN, GSAP, LIPT1, SNX10,
RTN1, HLA-DQA1, GCHFR, CCL20, BPI, SDC1, WTAP, MTMR1, LYRM1, ZNF217, NFE2L2, SERPINA1, TNFSF13B, AGPAT5, TST, EOLA1, POLE, DGKD, PLIN1, UBL4A, AKR7A2, LCMT2, LCN2, OXCT1, POLE2,
S100A9, EIF2AK2, SLC5A6, RSBN1, LDLRAD4, KYAT3, ASPN, USP1, ATP6V0E2, NKG7, GGH, HCP5, PTP4A2, COMP, XCL1, ZSCAN16, CLEC10A, ZCCHC24, HYOU1, AQP9, INTS15, HK2, CAV2

Decreased expression (250):
KLF6, TCTA, IFI27, HMGCS1, HSPA1A, ABCG2, ASCL1, RPS4Y1, SELENOP, DLK1, MVP, ATF3, PEG3, KRT7, SPATS2L, AQP3, CLDN7, IGF2BP3, AKAP12, RTN2, HOPX, MAL, NEAT1, BAMBI, GPX3,
KLF4, RAB25, SLC1A1, BMP2, ISG15, ERAP2, MEN1, HSPB1, RGS5, PALLD, COBL, SLC2A5, NRCAM, TNNT1, CHGB, CD99, DUSP5, FN1, SERPINB2, DSP, CHRNA3, PRDX1, TMEM100, MAFF, RHOBTB3,
ADAMTS5, PODXL, CRIP1, LYPD3, CHI3L2, KLK10, ABCG1, UBR5, DKK1, CLCA4, RFTN1, MAP7, KLK11, ABAT, FCGBP, RBMS1, MX1, GNA13, SOBP, KLF9, FAM107A, LAMP3, EDNRB, OLFML2A, PPP1R15A,
ANGPT1, DAAM1, S100A14, MTUS1, TUBB2A, CYP26B1, S100A7, DNAJA1, MEG3, SASH1, MCL1, MALL, TFPI, DAPK1, DDX11, PMAIP1, RAB1A, DHRS2, ELL2, LAMB1, INAVA, IL33R, EXOC5, ECM1, IL6ST,
TMEM176B, HEY1, COG7, FASTKD5, RDX, CAMK2N1, CFAP20, IRF1, CTNNA1, SOWAHC, TENT5A, PAPSS2, CRK, COLEC12, CXCL2, KRT19, PIEZO2, TNFAIP3, CSTB, IRF6, MEIS1, H1-2, AHNAK, IFI44L, ADAMTS1,
ETS1, NPR3, SPRR3, EMP1, RAB11FIP1, DST, ZKSCAN1, POSTN, SLC35G2, BAALC, TYRP1, PARD3, ANGPT2, CD59, DUSP10, GLRX, SAT1, MBOAT7, MMP19, TNFRSF21, FOSL1, ENPP2, CALB1, CPM, ISG20,
AKAP8L, ZC3HAV1, CTNNB1, RGS17, MYBPC1, FAM30A, SPRED2, TNFAIP2, EFNA1, MPDZ, FMO1, EZR, HOMER1, SNHG14, ADA, ETS2, CDKN1A, HSPA8, PLPP3, CDH1, CLDN8, FLNB, BAG3, TICAM1, ZNF83,
NPIPB3, IL17RB, GAPDH, LRP4, JUNB, RRAS, PBX3, PDZD2, FRMD4B, AQP4, CXADR, PELI1, PRNP, DDX3Y, SPINK2, P4HA2, WASL, TTN, TUBB2B, KLHL24, NCALD, ATP6V1C1, JAM3, PLPPR4, CCDC86,
IL6R, LDB2, USP18, LIMA1, RAB3GAP2, SCEL, TNS3, NEBL, TNFSF4, NCOA3, UQCRC2, GADD45A, NDRG1, NFIL3, BTG1, LPXN, MAST4, STC1, TNFSF10, SCNN1B, GSK3B, CXCL13, SYT17, WEE1, ATF4,
PKP1, PITX1, CXCL3, SASH3, B4GALT6, AHCYL2, ABCA6, PHLDA1, HSPB8, ITM2C, RAMP1, SPARCL1, CST1, ZBED2, CALCOCO2, CREB3L1, CLTB, KLK13, FABP7, EGR1, RHCG, HSP90B2P, GJA1, SLC39A4, IFIT1

Link: https://ncbi.nlm.nih.gov/gene/27347
